Pten KO mouse GSE34839 sample 1281
Mus musculus, Enrichr library Gene Perturbations from GEO

Study: GSE34839
Set type: genes differentially expressed after knockdown, knockout, mutation or overexpression of the named gene
Resource: http://www.ncbi.nlm.nih.gov/geo/

Up-regulated or higher (291):
1110059G02Rik, 2900054C01Rik, Grp, 9530002B09Rik, A830039N20Rik, Aass, Abca8a, Abo, Adh1, Adipoq, Agtr1a, Akap19, Aldh1a1, Aldh1a7, Aldh6a1, Anxa13, Aox3, Apoc1, Apod, Apof, Ar, Arg2, Asb11, Asrgl1, Atp12a,
Atp6v1b1, Atp6v1c2, Azgp1, BB114814, BB144871, BC005685, BC018473, BC064078, BC100530, Bcl2l15, Bmpr1b, Bnipl, Cadps2, Calml3, Cbr2, Cd209g, Cdc50b, Cdcp3, Cdo1, Cds1, Ceacam10, Ces1d, Cfd, Chchd10, Chdh,
Chka, Cited1, Clca2, Cldn10, Cldn23, Cldn8, Cnn1, Col17a1, Coro2a, Cpxm2, Crisp1, Crygb, Csta1, Cwh43, Cxcl17, Cyp2b10, Cyp2e1, Cyp2f2, Cyp4a12a, D630039A03Rik, Dach2, Dapl1, Dcxr, Defb1, Defb2,
Defb29, Defb42, Defb6, Dhtkd1, Dmrt2, Dpp4, Dpyd, Eaf2, Eci3, Efhd1, Egf, Elapor1, Elf5, Emx2, Enpp5, Entpd3, Eps8l1, Esrrg, Exph5, Fam174b, Fam3b, Fgfbp1, Fgfr2, Fgfr3, Fmo3,
Folr1, Foxi1, Fxyd4, Galnt18, Gk5, Glb1l2, Glb1l3, Glrb, Gm12888, Gm16136, Gm6756, Gmpr, Gp2, Gpld1, Gpr155, Gpr83, Grhl1, Grk3, Gspt2, Gstk1, Gstm2, Gstm5, Gstt1, Gstt3, H2-Q10,
H2-Q2, H2-Q6, H2-Q7, H2ac18, H4c8, Hoxd4, Hsbp1l1, Id4, Ido1, Ifit1, Ifit1bl1, Ifit3, Igfbp2, Igh-VJ558, Ighg, Ighg1, Ighm, Igkv12-46, Igkv15-103, Igkv6-15, Igkv6-20, Igkv6-23, Igkv6-25, Igkv8-30, Igkv9-120,
Iglc2, Iglc3, Iglv1, Il18bp, Ildr1, Inmt, Irx1, Jchain, Kcnk1, Klf15, Klk1b24, Klk1b9, Krt15, Krt5, Lcn2, Lgals7, LOC100503923, LOC433053, LOC624295, Lpo, Lrg1, Lrrc26, Lrrc75b, Ltf, Lyz3,
Mela, Mme, Pfn2, Mpped2, Msmb, Mug1, Mug3-ps, Mup7, Mx1, Myo3b, Mzb1, Nefh, Nipal2, Nkx3-1, Nudt10, Nudt11, Ocln, Odam, Ogn, Mia, Panct2, Pate4, Pate6, Pbsn, Pcp4,
Pde8b, Pdzk1, Pdzk1ip1, Ggt1, Pglyrp1, Pgm5, Pik3r3, Pou2af1, Prkaa2, Prlr, Prss53, Prss8, Ptges, Rab15, Rasd1, Rasef, Rec8, Rgs2, Rnase1, Rsad2, Saa1, Saa2, Sbp, Scnn1b, Sectm1a,
Sectm1b, Semg1, Serpina1f, Serpinb11, Sgpp1, Slc15a2, Slc16a7, Slc24a3, Slc25a23, Slc26a4, Slc27a2, Slc2a12, Slc34a2, Slc39a8, Slc44a3, Slc46a3, Slc5a1, Slc5a8, Slc6a14, Slc7a4, Slc9a2, Slc9a7, Slco1a5, Slco1a6, Slco4c1,
Spin2-ps2, Spink1, Spink10, Spink5, Spink8, Sptlc3, St6galnac1, St6galnac2, Strip2, Suco, Sult1e1, Susd4, Sv2b, Svs4, Svs5, Svs6, Sybu, Tacstd2, Tdrp, Tent5c, Tesk2, Tex15, Tfap2c, Timp4, Tmed6,
Tmem238l, Tmem40, Tmprss13, Tox3, Tpd52l1, Trim2, Trpv6, Tspan1, Tspan13, Upb1, Wfdc15b, Wfdc18, Xkr6, Xlr3b, Zbtb16, Zfp979

Down-regulated or lower (309):
Muc17, Epha3, Stmn2, Gpr171, Lipa, Dusp4, Fcgr3, Onecut2, Plin2, Tm4sf1, Grem1, Chsy1, Septin5, Hhex, Padi2, Csgalnact1, C3ar1, Ccl2, Tlr13, Coxfa4l3, Trf, Rbp1, Srd5a1, Slc7a2, Hgfac,
Lrp12, Pmepa1, Emp3, Dkk2, Fap, S100a9, Anxa8, Mybpc2, Serpinb2, Clcf1, S100a8, Col8a1, Procr, Gas2l3, Col4a1, Serpine1, Sgpp2, Cd68, Smpd3, Itgam, Wfdc17, Pilra, Itgb2, F7, Nox4,
Ckmt2, Spp1, Cd53, Serpinh1, Fcna, Tnnt3, Pdgfrb, Cldn2, Fstl1, Mical1, Bst1, Tff3, Krt7, Ddah1, Slc12a8, Porcn, Col1a1, Tnnt2, Fam20a, Ncf4, Plxnd1, Timp1, Col5a1, Ccn4, Adss1,
Hnf4a, Mmp12, 5430404G13Rik, Lgals2, Adamts4, Has2, Pgam2, Pla2g7, Tns4, Ccr1, Ppic, Ccl6, Slc15a3, P4ha3, Atp2a1, Mab21l4, Mmp13, Areg, Gpa33, Chsy3, 5930405F01Rik, Pira1, Cxcl5, Muc2, Steap2,
Tnfrsf11b, Thbs2, Tspan6, Mgst2, Fn1, Mcpt2, Col5a2, Hmga2, Mylpf, Megf10, Prg4, Lgals1, Plek, Slc16a3, Ccl17, Igfbp3, Klhl41, Acsbg1, Mex3b, Celf4, Vsig4, Krt20, Flrt3, Itih2, Aplnr,
Ecm1, Itgax, Mamdc2, Gpr137b, Nt5dc2, Cd200r3, 0710001A04Rik, Ptger2, Gzmd, Arl4c, Myl1, Morrbid, Sval1, F630007L15Rik, C1qc, SIGLEC5, 4833422C13Rik, Npy, Lamb3, Emilin2, Nts, H19, Sprr1a, Lgals6, Ifi209,
Cyp26a1, Gpr35, Oaf, Adamts12, Mmp10, Msln, Nfe2, Brinp3, Pira2, Adam8, Tnfrsf22, AI429363, Mlf1, Mgam, F5, Ncf1, Uchl1, Alox15, Otop3, Adgre5, Mylk4, Thy1, Myot, Chil3, Zeb2,
A230059L01Rik, Ffar4, Lgi2, 4930503L19Rik, Vip, Myh4, Sox11, Ivl, Cthrc1, Cxcr4, Plaur, Clec4d, Caprin2, A930018M24Rik, Csf2, Clec4e, Arg1, 5830411K21RIK, Ltbp2, Arl14, 9530086O07Rik, Ccl9, Loxl2, Clec4n, Reg4,
Dynap, Ctse, Gpc1, Msn, Reg1, Lyz2, Fabp7, Wfdc21, Sptssb, Shf, Il6, Fkbp10, Ttr, Tm4sf4, Esm1, Clec7a, Hs3st1, Nid2, Ngf, Phgr1, Col15a1, S100a4, Fcgbp, 5830408B19Rik, Trim15,
Csrp2, Cybb, Ccn1, Cd200r4, Kif26b, Camk2n1, Col3a1, Spink4, Ankrd1, Col10a1, Tfec, Loxl3, Lilrb4a, Fbn1, LOC100038947, Acaa1b, Lgals4, Pilrb1, Gzmg, Dmbt1, C1qtnf3, Tubb3, B130021B11Rik, Slc7a7, Myh1,
Gcnt3, Vim, Tinag, Nefl, Aldh1a3, Tnc, Snai1, Col11a1, Tyrobp, LHFP, Ptpre, Ms4a8a, Col1a2, Lamb1, Igf2bp2, Zfp469, Cfp, Lgr6, Adam12, Prl2c2, Antxr2, Cd300lf, Myo7a, Cd84, Cd300lb,
Cxcl3, Ca9, Fabp1, Ncf2, Cyp2c65, Sema7a, Vil1, Gdpd3, Tmprss11e, Actc1, Bnc1, Eno3, Cdh2, Ibsp, Myh8, Prkg2, F10, Rnase2a, Ca4, S100b, Col4a2, Foxc2, Zg16, Srpx2, Dpysl3,
Olr1, Olfml2b, Msr1, Mmp9, 1110002E22Rik, Ccn3, Eps8l3, Ndrg4, Fxyd5
